Set: GSE213588 9 V 4 TRAMETINIB HUMAN
Species: Homo sapiens
Database: Enrichr library RummaGEO DrugPerturbations 2025
Study: GSE213588
Set type: genes differentially expressed after treatment with a drug or compound
Resource: https://rummageo.com/

Up-regulated or higher (1315):
SORBS2, RIN1, ANKRD28, TTC19, PDE4B, LMBR1L, LMO4, RXRB, UBXN2B, CARS1, TBX6, ZNF132, PRAME, IGFBP5, C11orf65, DTWD1, DUSP12, DLEC1, JAK3, CIRBP, LRRC23, ARFRP1, TMEM134, MUC20, F8,
CREB3L4, RETREG3, APOBEC3F, KATNAL2, MINDY3, SLC41A3, RENBP, ZNF391, C10orf143, PLTP, CLU, FBN1, SATB1, PHLDB1, DNAAF9, ABCD4, CLHC1, HELZ2, PIGG, DAAM2, PDE4DIP, TPCN1, ZNF333, KRT8, UPP2,
JMY, LENG9, PCED1A, SMG1, CCDC142, ADA2, AHNAK2, CYP2D7, TSPAN31, PSMC3IP, GORASP1, TLR1, SH3TC1, PDE10A, CRELD1, PMS2, ERBB3, ENO3, ZNF44, WASHC2C, CLXN, SPATA7, IP6K2, LRP1B, ECI1,
ZNF517, RBM39, ENDOV, TSNARE1, HPS1, COLGALT2, VILL, PCYOX1, MN1, PLPP4, NUDT2, ZNF550, COQ8A, RWDD2A, EPHA3, FOXO1, IGF1R, BTN3A2, MAPK11, CIMAP2, ALDH3B1, NAIP, APOBEC3G, NPHP4, SYNM,
OAS1, NALF1, FUOM, LMBRD2, PACSIN2, DDIT3, ING5, ARRDC3, DSTYK, SRD5A3, YPEL5, PRKCQ, SLC26A2, TRPT1, SGSM2, DYM, AGO3, PRELP, GPR107, BTN3A3, COL11A2, MAN1B1, HLA-DMB, ARB2A, DERL3,
WBP1, PLPP5, PGGHG, SLC27A6, DALRD3, GRN, SLC16A4, STAT6, DHRS13, RNF125, ZNF185, SLC12A6, SLC2A11, FBXO25, FRMD3, CBX7, SLC16A8, SNRPN, TNK2, DLGAP4, MAN2B1, LRRC75B, PRMT2, FAM24B, BCL11B,
TBC1D3L, ADGRG6, B4GALT7, AMDHD2, CABLES1, LPCAT2, PRKCZ, DNASE1, SLX4IP, PRKRIP1, SRGAP2, NBR1, ZNF740, GNPTG, EVC2, EPHX2, METAP1D, KANSL1, ACAD11, NBPF12, ESYT2, APOOL, PKD1L1, PCNX1, SEMA6A,
ACCS, KREMEN1, COL8A1, FGD4, ABCG1, MMP14, EZH1, GUCD1, EPG5, PPIE, PIGP, WDR41, ZFAND2A, SLC38A1, ADD3, AZIN2, AIF1L, NT5C, ERP29, GAS2, TMEM260, CERS6, TXNRD2, BLACAT1, SAMD10,
BIVM, EFNB3, PRKAB2, TRPM8, OPLAH, PRRX1, NCDN, HIRA, PTK2B, POMT1, DOK7, FAM228B, KRTAP11-1, FNTA, C2orf81, SCNN1D, PARP16, DCAKD, ZKSCAN8, P2RX6, SCUBE3, THNSL2, TCF7L2, CDH19, OR5AS1,
DPH5, ABAT, TRPM4, NAT9, NDUFAF6, RASA4, MX1, TMX4, EDEM2, ATM, TSC22D1, PCNX2, ALAS2, EPC1, PRKAG1, ULK2, WHRN, SCAMP5, IQCN, BPHL, ARSD, TMEM150A, TMEM219, PORCN, CNPPD1,
SLC25A6, TM7SF3, PLA2G6, HLA-DQB2, S100A4, MOCOS, NAAA, HDAC6, TTC38, TRADD, PCBD2, ST6GALNAC2, AKR1A1, WDR48, METTL8, PPP1R3B, ZNF554, PDE1C, DRC9, GALK2, OGFOD3, OSBPL1A, TMEM234, ANGEL1, CRIP2,
TAF1D, SEMA4G, RPL12, ZDHHC4, CLBA1, RASSF1, RPL37, ZFAND1, IDS, BCHE, SMG5, ABCA6, YPEL3, RGL2, HLA-C, ABHD1, THRA, RALGAPA1, SETDB1, MECR, H4C15, APOL6, SLC29A2, NME3, LRRC37A2,
NMNAT1, S100A13, LRSAM1, CCDC25, LRRC56, FUZ, IPO8, PRX, CEACAM19, SH3BGRL, KLHDC1, ESM1, STX16, PRCD, MIA, DENND10, LGALS3, KCNMA1, WDR19, OCEL1, POLI, COL9A3, FAM185A, DDX19B, APOD,
EPS8L2, PBXIP1, ASIC1, PLXNA3, LINGO2, CDK16, CADPS, EPHB3, PLXNB3, NMRK1, ASAP3, ACAD10, ARPIN-AP3S2, GAB2, GPC6, MROH6, CGREF1, ALG1L2, IFT88, LRGUK, IDUA, ZSWIM7, AP1G2, FN1, SYNGAP1,
HS1BP3, ZNF875, TTC39A, ETHE1, CDHR4, GABARAPL1, CCDC78, MTUS1, GMPPA, TM7SF2, SLC39A13, SAMD11, OPHN1, PYHIN1, FBXL8, LMNB2, HAGHL, PIK3C3, TMEM8B, RFTN2, ARSA, CYGB, LPAR2, SETD9, CFAP70,
PHF1, DDR1, RANBP10, COQ8B, GBP2, PANK2, HBP1, C20orf96, FKBP10, HLA-E, H2AC6, TCTN1, PTPRM, FNBP1L, ANXA4, KLHL3, ICE2, H2BC5, MORC4, NCAPG, APOBEC3D, MCEE, SERGEF, ATF7, SSBP2,
SYNRG, SLC49A3, TBCK, GUF1, SMG6, PITPNM1, GPIHBP1, TRAPPC2, CADM1, AP3S2, NOX5, STN1, ALAD, UPK3BL1, PLEKHG5, MXI1, SLC44A1, CLASP1, SDSL, SP8, ANTXR1, COXFA4L2, ZNF581, CHRM3, SPTLC2,
ABHD4, TMTC4, DNAJC4, D2HGDH, DEPTOR, TATDN3, POMT2, PGAP1, ZMAT1, PPARGC1A, AHRR, PPARA, STARD9, SLC9A8, CRYL1, MTFR1L, IFT140, RSKR, RFX3, ZNF638, CRTAC1, SH3BP5L, TNFSF4, NATD1, PTRH2,
SDR39U1, BTBD8, DLGAP3, TOP3A, SEZ6L2, GALNT11, TBC1D2B, DPYSL2, CUBN, SLC35G1, PGAP3, ABTB1, PCDHB6, SNX30, CEP170B, ULK3, MAGED2, SRSF8, SOS2, ORAI3, MIB2, CCPG1, MED29, PTCD2, CIMAP1B,
H3C7, BMF, RPS6KA2, SIAE, PHF21A, FLT1, AFG2B, NCSTN, TRPM3, CACNA2D3, ZNF473, CTDSP2, SRCIN1, KIF6, RHBDD3, NOXA1, TSC22D3, CYB5D2, NAGLU, SMC1B, GATAD1, NUDCD3, SLFN5, CHD6, SMKR1,
FAM53B, ATF4, OSGIN1, MAP2K5, FAM8A1, CEP192, CLEC2D, P2RY1, TBC1D22A, BET1L, FAM86B1, SSH3, BFSP1, ZSWIM4, NEK8, C12orf57, EIF4A2, HEATR5B, BRF2, SLC8B1, WDR11, TRPV1, PADI4, BAG1, NEK9,
RNF10, MAPK8IP2, PHYH, RSF1, GPSM3, TUBA1A, CFAP263, GPCPD1, KIFC2, SFT2D2, WDR83, ZFP90, PRKCA, RNF170, MUC5B, PRKG1, MRM1, KRABD4, HLA-DRB3, PPM1E, CATSPER3, GLCE, PRELID3A, ERMARD, ZNF425,
NIPAL3, MLLT6, CCDC106, KLF5, IL9R, HEBP1, CALCOCO1, LPCAT4, HLA-DMA, FBXW8, RTCA, MYORG, DMXL2, SPATS2, KCTD18, JMJD7-PLA2G4B, TMCO4, BORCS7, LRIG2, CEMIP2, NBPF10, NMRAL1, SLC66A3, CLDN12, RALGDS,
DNAJC25, HEMK1, SCMH1, ZKSCAN3, BBOF1, CMTM3, HEXA, SASH1, ING4, CDKN2AIP, DGKA, AOPEP, SLC33A1, VWA8, FCMR, DNAJB9, DEDD2, ENTREP1, RPL13A, NUMA1, UNC13A, PRAF2, TCP11L2, MYO1D, COX19,
ZNF521, ZMIZ2, XRN1, DCLRE1C, ANKRD10, TANGO2, LRAT, IVNS1ABP, MPPE1, ERAP2, ADCY6, ATXN7L1, ZDHHC24, YPEL2, BLTP1, CERS1, LRRCC1, LRRC27, BSCL2, ATF7IP, PPP1R15A, B4GALT1, NPHP1, DNASE2, SENP7,
VPS41, BTN3A1, DPH1, RBMS2, JUP, KIF13B, TMTC2, PLD2, CCNL1, YDJC, MACROD1, DUSP22, NOTCH2NLB, FAM3B, ZNF404, MCCC1, TMEM63A, NBEA, SMIM14, ESRRA, BCAS3, SPATA17, SLC26A11, LYRM9, SLC26A7,
SEMA3C, TMEM42, PPM1N, DENND6B, SPHK2, STING1, NBPF1, BRME1, ARHGEF37, SEMA6C, TMCO6, SLC2A10, MORN1, GPR108, CHD3, C11orf71, SLITRK6, PPCS, FGFR3, CUL7, CPLANE1, CNPY3, SGCD, FHIP2B, METTL25B,
CHRNB1, PARP6, SGSH, ATOSB, CD55, OS9, SNX13, COLEC10, KIF21A, CTSF, ECHDC2, NLRX1, PARP14, DCAF10, HGSNAT, EIF4B, KIAA0319L, SLC25A26, FBXW4, FKBP9, C8orf33, RNPEPL1, CEND1, DNPEP, HDAC11,
CYBRD1, SLC5A3, NLRP4, ABCA1, NT5M, YPEL4, SPEG, ACACB, MAPT, RCBTB1, DYRK1B, SLC1A4, ZBED6, ARHGEF25, TMED8, PCMTD2, BMERB1, LYPD3, NPIPA2, IL16, CAPN3, MAN2A2, ADAMTSL4, TCAF2, BRWD3,
PDK2, TP53I3, SPSB2, ST3GAL3, NPFF, CBY1, BEX2, SHROOM4, TTC3, ADAMTSL2, PEX7, SPATA13, ZSCAN12, CCDC188, CAMTA1, ZNF213, CACNB1, ERMAP, ALDH1L2, FYRD1, RWDD2B, FAM227B, USP25, STK16, SCG5,
CD74, BBC3, BTN2A2, CA5B, ALS2, PPOX, EBF4, ITGB4, MAGED1, LMF1, PIKFYVE, TMEM59, TEKTIP1, MKRN1, ZP3, WDR81, FBXO7, PRUNE2, MELTF, DDAH2, RTN2, CIITA, MRRF, AGA, ABRAXAS1,
DNAJB2, DNAI4, POFUT2, C3orf18, C22orf23, PAQR7, ZNF35, WDPCP, LLGL2, CLN5, TUBB3, SHARPIN, WDTC1, FAM120AOS, PHYKPL, TTLL1, CIDEB, DPP7, ANKS3, OSBP2, NFATC4, FRS3, GPR176, FHIT, TMEM141,
CSGALNACT1, PMM1, SLC35E2B, FBLN7, CEP126, YIPF3, GBA1, SLPI, NICN1, ZNF589, RGS5, ROS1, DNAJC18, EFCAB7, EFNA1, ABCB8, NBPF15, SPDYE2, MXD4, GTF2IRD2B, KLF4, EARS2, ERN1, SPIRE2, ST7L,
GTPBP2, OPTN, GMIP, CBX6, PCDH18, IKBKB, CAMLG, TEX22, PARP3, PTPN13, PCSK4, VAT1, ARHGEF10L, PTBP2, CYB561, ZNF630, DHX58, MC1R, SERPINE2, INPP5K, FAM13B, EFL1, HSD17B8, KRT6B, FAM168A,
APOL2, ST6GAL1, NT5C3A, ALDH1L1, TOM1, METTL27, ABCA3, SPON2, ZFP41, IFI35, CNTNAP3B, QRICH2, ACD, IL12RB2, ASIC3, SLC39A11, SLC26A1, TCAIM, TGFBI, SOX4, MDGA2, PLP1, AGO4, DIS3L, USP20,
MBTD1, TEP1, SPATA20, CALD1, SUMF2, CTSO, ARMC9, CREBRF, GPATCH8, PGAP2, RAD52, KDM5B, SHISA4, SIM2, HDAC5, SOX5, KAT2B, ARSG, PLXNB1, CERCAM, PIGB, HECTD4, TBC1D15, VPS11, KLHL36,
SLC16A5, ATXN1, CCNB1IP1, CTC1, ELP2, HDHD2, MKNK1, IFT80, RNF227, ARHGAP4, NTNG2, EFR3B, ALS2CL, ODR4, CLTCL1, FRMD8, UBE2Z, ABHD14B, ZNF621, SLC25A23, TMEM44, ZCCHC18, FN3K, MYO15B, RAD51D,
SFMBT2, INO80, EEF1AKMT3, INTU, NGEF, SAT2, IGDCC4, METTL22, SH3YL1, TMEM182, RARS2, COL4A4, TBC1D17, GHDC, RBCK1, NR1H3, TMEM94, MEGF8, OFD1, FOXO4, TUBG2, CYP27C1, PCMTD1, STK4, ZNF860,
CCNDBP1, WDR45, ZNF512, S100A6, USP53, ZDHHC23, RASA4B, FBXO44, ARFGEF2, THBS3, ZEB1, ZNF260, CDKL5, FARP1, RPL3, PEX16, SMG7, STON1, NAPB, KAZALD1, ATF3, TNFRSF19, NBPF4, MYH7B, GNMT,
CD59, B4GALNT4, GIT2, TM9SF4, P3H4, BIN3, ELMOD3, KCTD7, PAQR6, ZNF862, TRIM2, RASA3, ENTPD5, ADAMTSL5, PYGL, AFMID, TBC1D19, SLC25A45, IL31RA, BRD2, FBXO41, AP5Z1, VPS8, KRABD2, CARD19,
STAT2, EHHADH, DOP1A, HLA-DOA, TMEM222, ENC1, TMEM86A, GPR55, RAD50, ZBTB8A, VPS39, KCNN4, PNRC1, SYNGR2, ICA1, CTBS, KLHL24, U2AF1L4, ERAP1, NLGN1, EFCAB6, NBPF3, POU6F1, LBHD1, DEMA1,
NPIPA9, VAPB, SYNJ2, DUSP28, TRPM7, HOGA1, USO1, OGA, NAPRT, NCALD, SARS1, SWT1, MMP2, PDPR, GKN1, GLI4, TTYH2, EYS, DMTN, MAPK7, GOLGB1, HMGCL, MEX3A, ACSF2, GFAP,
ZNF75D, HLA-DRA, SMOC1, SGPL1, HEMK2, PLCD1, SLC22A15, DTNB, H2BC15, FOLR2, FAXDC2, STX1A, ERCC5, TTLL3, PCK2, RNF123, RUSF1, NECAB3, R3HCC1, UACA, TNFRSF11B, AZGP1, PTGR1, ZNF783, NIT1,
PRKCSH, ZNF674, ZDHHC1, SLC9B2, GPT2, SPIN3, LRP10, ADAMTS13, MYZAP, OARD1, NSMF, DGLUCY, VAMP4, RCOR3, APPBP2, ANO8, GOLGA8N, JOSD2, FAM149B1, LRIG3, BEAN1, NOL3, ARRDC2, MMAB, C1orf50,
WHR1, YTHDC2, RABGAP1L, LCN2, SLU7, GSTK1, EVC, NADSYN1, MMP16, ISG20, BBS4, STPG1, MGAM2, DNAL4, VPS28, RECQL5, TCTA, SIRT5, KLHDC4, KATNIP, HLA-DPA1, TMEM101, MCRIP2, TOP6BL, FOXO3B,
VWA7, INPP5B, ZMYM5, CDNF, ANKMY1, DYNLT2, DDX50, FLOT2, PERM1, DTX3, CMTR1, RNF44, GRIK5, GLMP, PARP10, PCNT, AQP6, SELENOW, SFXN3, LRRC37B, PDCD11, CYB5R5, LNX1, CALHM3, FSD1L,
BMPR2, ATP2B4, CEP162, NRXN1, CLYBL, CELSR3, RETSAT, CTDSP1, ST3GAL6, IFIT2, CLCN6, SLC9D1, PCBD1, ZKSCAN1, C13orf46, TRNP1, DECR2, NPAS3, KIF27, NOL4L, DNHD1, SLC24A1, SFXN4, CATSPER1, FGF1,
VASH1, TMEM242, CREBL2, SMOX, NBAS, TRAPPC6A, TLCD2, CLDN15, KMT2E, ABLIM3, PIGV, EIF4EBP3, POT1, HINFP, MPZ, COG3, TPRG1L, ARMH3, ZDHHC2, LUM, RAB11FIP4, TLN2, EFHC1, P2RX7, PGM5,
TAPBPL, KLC4, LTBP4, MOSPD3, ETV1, SLCO4A1, RHBDD2, MLLT3, MEIS3, ZFP36L1, ZNF219, GORAB, ZDHHC17, PDRG1, PIGN, MAF, WDR59, PEX5, MCM9, SHC4, NOTCH2NLC, MMP17, CDK19, SLC50A1, SIDT2,
BBS1, CALHM2, LETMD1, MTHFR, TMBIM1, FBXL20, RPL10A, NBPF11, CYSRT1, MORN4, RHOBTB1, MVP, SLC13A3, VMA22, CLIP3, THTPA, ST6GALNAC6, SPRY2, CERT1, ACOT8, ARAP1, NIT2, SLC6A9, AADAT, ZNF701,
KDM7A, CD109, CEMIP, RYR2, VWA5A, LRRC24, KIAA1217, NBDY, HR, IL17RA, TBC1D5, RSPH3, LRP6, CEP295, CACNA2D4, LAMC3, XYLT2, FAM219B, STK32B, SLC68A1, PYGB, GATD3, PROX1, TRIM4, RPS9,
MTURN, MTMR11, ACSS2, NR4A2, PLCD4, HORMAD1, TCTN3, SLC23A1, PKD1, WWP2, ATOSA, VCAN, DMPK, NBPF26, SEMA4A, ARHGEF9, MEGF9, ERO1B, GALT, VSX1, SMG9, FAM227A, TMEM231, PPP6R2, COQ9,
SLC4A3, AP4M1, ZNF436, KRT7, TWNK, CES2, NRBP2, DOCK6, PCTP, IGBP1, BACE2, RBSN, TM2D1, CACNB3, SERINC3

Down-regulated or lower (217):
AATF, ACIN1, ACLY, ACOT7, ACSL3, ADNP2, ADPRHL1, AGK, AIFM1, ALYREF, AP1B1, APOBEC3B, ARMC6, ATP2A2, AUNIP, BAALC, BAX, BMS1, CAPZB, CCT5, CCT7, CDC25C, CDC42EP4, CDC6, CHAF1A,
CHCHD2, CHD4, CHST11, CKAP5, CLTC, COG2, COPS6, CRISPLD2, CSTF2, DAZAP1, DHRS3, DHX30, DNAJB1, DNMT1, DTYMK, EBNA1BP2, EFNA5, EIF3B, EIF4A3, EIF4G1, EIF4H, EIF5AL1, EIF5B, ELAVL1, ENO1,
EPHA2, ERRFI1, FAF1, FBL, FEN1, FOSL1, FSTL3, FXR2, GART, GATAD2A, GCSH, GLRX5, GMNN, GNA11, GNAO1, GNPDA1, GOLM1, GPANK1, GPATCH11, GPC1, GRK6, GTF2I, GTF3C1, HAUS8, HCFC1,
HDAC2, HNRNPA1, HNRNPC, HNRNPK, HNRNPL, HNRNPM, HNRNPUL1, HOOK2, HTATSF1, IFFO2, IGFBP6, IMMT, IMPDH1, ITGB1, ITPRIP, JPT1, KARS1, KATNB1, KIF4A, LAPTM4B, LAS1L, LDHA, LHFPL2, LIMA1, LMCD1,
LMNB2, LONP1, LOXL2, LRP12, MAG, MCC, MCM3, MCM3AP, MCM5, MCM6, MCM7, MDC1, MIDEAS, MKI67, MLEC, MPRIP, MRPL32, MRPL58, MTHFD1, MTHFD2, MYO1E, NAE1, NANP, NAP1L4, NAT10,
NCAPD2, NCAPD3, NCK2, NDUFS6, NF2, NGFR, NKRF, NKX2-5, NOC2L, NUP188, PARK7, PARP1, PAXBP1, PDP2, PFDN2, PGAM4, PGK1, PHLDA1, PHLDB2, PHLPP2, PKM, PLK4, POLA1, PPP6R1, PRPF31,
PSMC3, PSMD2, PSMD3, PUF60, PVR, RAD23A, RAI14, RBM22, RCC2, RFC4, RFLNB, RNASEH2B, RNF40, ROBO1, RPL39L, RPS6KA3, RUVBL2, SAFB, SAP18, SART1, SEC23B, SENP3, SET, SFMBT1, SH2B3,
SHROOM2, SLBP, SLC25A5, SLTM, SMAD3, SMARCA5, SMARCD1, SMC3, SOAT2, SOWAHC, SSRP1, TAF5L, TBCD, TCOF1, TEX2, TGFBR2, THOP1, THRAP3, TMA7, TNFAIP3, TPI1, TPM4, TRAP1, TRIP12, TRIP13,
TUBG1, TUBGCP3, UBA1, UBE2O, USF2, VARS1, VCL, WDR1, WSB2, XPO5, YBX1, YWHAE, YWHAH, ZC3H18, ZNF697, ZNF706, ZNF827
